Organism: Homo sapiens
Source: Harmonizome dataset DeepCoverMOA Drug Mechanisms of Action
Set type: drug perturbation
Association: gene-small molecule associations by differential expression of gene following small molecule perturbation
Measurement: protein expression by mass spectrometry

High expression (98):
COL17A1, PIP, TMC4, ADAM22, CYP1A1, RNF146, BLZF1, AZGP1, XPR1, PIEZO2, SET, USP31, ACTBL2, ATG101, DOCK11, USPL1, LIMCH1, DRC4, TFDP2, ZNF136, DEGS1, MANEAL, RNF130, TNKS2, KLHL18,
CLIC3, AMOTL1, CR2, XBP1, UBL7, LCORL, AFG1L, LMNA, ATP5F1D, GALNS, TRDMT1, SLC16A10, ZNF101, HSBP1, ABCA12, EXPH5, CCNF, S100A2, ATG12, RBM3, GDF15, CYBA, MAST4, COMMD3, MEMO1,
MAN2C1, FTH1, MAP2K5, MT-ATP6, ZBTB7B, DOHH, POFUT3, PPIL2, PSMA8, CDKN1A, HERPUD1, YAE1, ELOC, KDM4D, TROAP, ALG13, PPTC7, SF3B5, POLR2K, CCNQ, UROC1, CIAO2B, ARL6IP6, TNFAIP1, FEM1B,
SLC35A3, LRRC20, KLF3, NDEL1, NDUFAB1, UBE2C, STOML2, DCTPP1, KIAA0513, SPATA2L, MYBPC1, ZC3H6, PMF1, CYB5A, ENO1, RBPJL, SNRNP35, SH3BP5, NDST1, SERBP1, CIT, TMEM11, MKRN4P

Low expression (98):
DCHS2, CCDC15, TTLL4, SETD9, ALPK3, DOP1A, MCOLN2, GAB1, CPN1, JDP2, ALKBH7, AMFR, THAP3, TRIB3, CHST3, DSCAML1, NOTCH3, ATRN, SOX12, KMT2B, CCND3, BLOC1S3, AMACR, ZNF77, SBNO2,
ENTR1, ZMYM6, DSCAM, CCNI, CHAC1, TSSC4, ENKD1, KIAA1191, PLEKHA6, PCSK9, KLHL13, SLC9A7, GNAZ, TBC1D14, SLC25A23, FAM120C, FOXP1, PWWP3A, ZNF317, TNKS, GRID1, COL1A1, VIM, ZNF280B, NAPEPLD,
ARHGAP44, EPHX4, SYT7, APOBEC3D, MED29, ENPP1, RAB22A, C1QTNF3, CPA4, HACE1, SH2B3, SNRPF, SPTB, NCKAP1L, PLPP2, ARL4C, GEMIN2, NIN, LAPTM4A, MT2A, NCOA6, SLC25A26, ZNF749, BDH2, DGKQ,
GATA2, SHANK2, KLC1, RNF7, DNM1L, ZFTRAF1, ITGAM, ELF4, PKNOX1, RWDD3, OPA3, COA6, HGFAC, LAMA3, DENND3, HRH1, BLOC1S4, CD55, NF1, BCLAF3, BORCS7, FAM107B, HYLS1

Gene set: PJ34
Link: https://pubchem.ncbi.nlm.nih.gov/compound/4858
